spironolactone-2064
Homo sapiens, Harmonizome dataset CMAP Signatures of Differentially Expressed Genes for Small Molecules

Set type: small molecule perturbation
Association: gene-small molecule associations by differential expression of gene following small molecule perturbation
Measurement: gene expression by microarray

Increased expression (100):
ACACB ACOT11 AK1 ALDH4A1 AQR ATP7A BCL2L2 BICD1 BMPR2 BTRC CBLIF CD40 CD6 CDKL3 CEP68 CLN8 CREB1 CTSZ DAPK3 DNAJA4 DTX2 EFNA3 EHD3 EMSY EPHA1
ETV5 EXD3 EYA4 FABP4 FMO5 GATA3 GPR4 HCFC1R1 HIRIP3 IFI6 INPP4A ITGA2B ITGB5 JRK KAT6B KDM6A KIAA0930 KRT16 LIG3 LOC730101 LRP5L LRP6 MED28 MFSD6 MID1
MIIP MRNIP MTHFD2L MTNAP1 MXD3 NAB2 NADK NSD2 OSBPL10 PCM1 PEX26 PHC1 PI4K2A PIDD1 PLXND1 POLR2A R3HDM4 RAPGEF5 RBPMS REL RPL10 RPL23AP32 RUNX1 SELENOP SEMA3F
SLC46A3 SMARCD3 SMG1 SMG7 SPRED2 STS SUGP1 SULT1A2 SYT17 TEX261 TIAM1 TM4SF1 TOMM40 TPMT TRIOBP TTC38 TUBG2 USP27X WDFY3 ZBTB7A ZFP30 ZNF34 ZNF43 ZNF710 ZNF770

Decreased expression (100):
- ABCA7 (ATP binding cassette subfamily A member 7)
- ACOX2 (acyl-CoA oxidase 2)
- AFAP1 (actin filament associated protein 1)
- APOLD1 (apolipoprotein L domain containing 1)
- ARHGAP10 (Rho GTPase activating protein 10)
- ARHGEF1 (Rho guanine nucleotide exchange factor 1)
- ARHGEF10L (Rho guanine nucleotide exchange factor 10 like)
- ARL14 (ARF like GTPase 14)
- ARRB2 (arrestin beta 2)
- BAHD1 (bromo adjacent homology domain containing 1)
- BMP15 (bone morphogenetic protein 15)
- BOLA1 (bolA family member 1)
- C1orf56 (chromosome 1 open reading frame 56)
- CACNG1 (calcium voltage-gated channel auxiliary subunit gamma 1)
- CAMTA2 (calmodulin binding transcription activator 2)
- CAPN15 (calpain 15)
- CDK5RAP2 (CDK5 regulatory subunit associated protein 2)
- CLASRP (CLK4 associating serine/arginine rich protein)
- CLCN5 (Cl-/H+ antiporter 5)
- CMKLR2 (chemerin chemokine-like receptor 2)
- CNGB3 (cyclic nucleotide gated channel subunit beta 3)
- CPVL (carboxypeptidase vitellogenic like)
- CST4 (cystatin S)
- CXCL2 (C-X-C motif chemokine ligand 2)
- DNAAF11 (dynein axonemal assembly factor 11)
- DNAJC28 (DnaJ heat shock protein family (Hsp40) member C28)
- DPM2 (dolichyl-phosphate mannosyltransferase subunit 2, regulatory)
- DTWD1 (DTW motif tRNA-uridine aminocarboxypropyltransferase 1)
- EDC3 (enhancer of mRNA decapping 3)
- EEIG1 (estrogen-induced osteoclastogenesis regulator 1)
- FAAP100 (FA core complex associated protein 100)
- FAAP24 (FA core complex associated protein 24)
- FAM50B (family with sequence similarity 50 member B)
- FBXO2 (F-box protein 2)
- FICD (FIC domain protein adenylyltransferase)
- FKBPL (FKBP prolyl isomerase like)
- GALT (galactose-1-phosphate uridylyltransferase)
- GUCY1A1 (guanylate cyclase 1 soluble subunit alpha 1)
- GUSBP3 (GUSB pseudogene 3)
- H2BC11 (H2B clustered histone 11)
- HDAC7 (histone deacetylase 7)
- HERC6 (HECT and RLD domain containing E3 ubiquitin protein ligase family member 6)
- HINFP (histone H4 transcription factor)
- IFNAR1 (interferon alpha and beta receptor subunit 1)
- IL24 (interleukin 24)
- IRF1 (interferon regulatory factor 1)
- IRF2BP1 (interferon regulatory factor 2 binding protein 1)
- KDM5C (lysine demethylase 5C)
- KIAA1549L (KIAA1549 like)
- KLC2 (kinesin light chain 2)
- KLF2 (KLF transcription factor 2)
- KPTN (kaptin, actin binding protein)
- KRT4 (keratin 4)
- LOC100272216
- MAFG (MAF bZIP transcription factor G)
- MNX1 (motor neuron and pancreas homeobox 1)
- MUC3B (mucin 3B, cell surface associated)
- MXRA8 (matrix remodeling associated 8)
- NACA2 (nascent polypeptide associated complex subunit alpha 2)
- NAGPA (N-acetylglucosamine-1-phosphodiester alpha-N-acetylglucosaminidase)
- NALF1 (NALCN channel auxiliary factor 1)
- NCS1 (neuronal calcium sensor 1)
- NDE1 (nudE neurodevelopment protein 1)
- NECAB3 (N-terminal EF-hand calcium binding protein 3)
- NME6 (NME/NM23 nucleoside diphosphate kinase 6)
- NPY1R (neuropeptide Y receptor Y1)
- P3H4 (prolyl 3-hydroxylase family member 4 (inactive))
- PACSIN3 (protein kinase C and casein kinase substrate in neurons 3)
- PGS1 (phosphatidylglycerophosphate synthase 1)
- PIM1 (Pim-1 proto-oncogene, serine/threonine kinase)
- PISD (phosphatidylserine decarboxylase)
- PLEKHM2 (pleckstrin homology and RUN domain containing M2)
- PPP4R3B (protein phosphatase 4 regulatory subunit 3B)
- RAB3A (RAB3A, member RAS oncogene family)
- RARS1 (arginyl-tRNA synthetase 1)
- RBM38 (RNA binding motif protein 38)
- RUFY2 (RUN and FYVE domain containing 2)
- RUNX1-IT1 (RUNX1 intronic transcript 1)
- SDC3 (syndecan 3)
- SETD6 (SET domain containing 6, protein lysine methyltransferase)
- SGTA (small glutamine rich tetratricopeptide repeat co-chaperone alpha)
- SH2B2 (SH2B adaptor protein 2)
- SLC25A23 (solute carrier family 25 member 23)
- SLC35F6 (solute carrier family 35 member F6)
- SLC35H1 (solute carrier family 35 member H1)
- ST3GAL5 (ST3 beta-galactoside alpha-2,3-sialyltransferase 5)
- ST6GALNAC5 (ST6 N-acetylgalactosaminide alpha-2,6-sialyltransferase 5)
- SUGCT (succinyl-CoA:glutarate-CoA transferase)
- TAB1 (TGF-beta activated kinase 1 (MAP3K7) binding protein 1)
- TEDC2 (tubulin epsilon and delta complex 2)
- TINAGL1 (tubulointerstitial nephritis antigen like 1)
- TKFC (triokinase and FMN cyclase)
- TMEM160 (transmembrane protein 160)
- TRAF6 (TNF receptor associated factor 6)
- TRPM4 (transient receptor potential cation channel subfamily M member 4)
- UBQLN4 (ubiquilin 4)
- UBTD1 (ubiquitin domain containing 1)
- USP5 (ubiquitin specific peptidase 5)
- WARS2 (tryptophanyl tRNA synthetase 2, mitochondrial)
- WDR33 (WD repeat domain 33)
